Organism: Homo sapiens
Source: Harmonizome dataset NIBR DRUG-seq U2OS MoA Box Gene Expression Profiles
Set type: drug perturbation
Association: gene-drug perturbation associations by differential expression of gene following drug perturbation
Measurement: gene expression by RNA-seq

Increased expression (4):
- MRPL37 (mitochondrial ribosomal protein L37)
- CCT7 (chaperonin containing TCP1 subunit 7)
- NONO (non-POU domain containing octamer binding)
- BLVRB (biliverdin reductase B)

Decreased expression (1):
CDR2

Gene list: CA-26-BI29_0.1uM
Dose=0.1uM, Lorglumide, CCK1 (CCKA) Antagonists targeting CCKAR (Novartis, 3960)
Link: https://pubchem.ncbi.nlm.nih.gov/compound/3960
